# BRD-K21680192_mitoxantrone_HS578T_24_h_0.04_um

Organism: Homo sapiens
Source: Harmonizome dataset LINCS L1000 CMAP Signatures of Differentially Expressed Genes for Small Molecules
Set type: small molecule perturbation
Association: gene-small molecule associations by differential expression of gene following small molecule perturbation
Measurement: gene expression by L1000 assay

Increased expression (72):
- 1060P11.3
- AKR1C3 (aldo-keto reductase family 1 member C3)
- ATF5 (activating transcription factor 5)
- BIRC3 (baculoviral IAP repeat containing 3)
- CCL20 (C-C motif chemokine ligand 20)
- CCL5 (C-C motif chemokine ligand 5)
- CCNE2 (cyclin E2)
- CDC25A (cell division cycle 25A)
- CDC45 (cell division cycle 45)
- CDC6 (cell division cycle 6)
- CDKN1A (cyclin dependent kinase inhibitor 1A)
- CXCL1 (C-X-C motif chemokine ligand 1)
- CXCL10 (C-X-C motif chemokine ligand 10)
- CXCL3 (C-X-C motif chemokine ligand 3)
- CXCL5 (C-X-C motif chemokine ligand 5)
- CYB5R1 (cytochrome b5 reductase 1)
- DTL (denticleless E3 ubiquitin protein ligase adapter)
- DUSP5 (dual specificity phosphatase 5)
- EEF1A2 (eukaryotic translation elongation factor 1 alpha 2)
- F2RL1 (F2R like trypsin receptor 1)
- FBLN1 (fibulin 1)
- FEN1 (flap structure-specific endonuclease 1)
- FGFR3 (fibroblast growth factor receptor 3)
- FHL1 (four and a half LIM domains 1)
- GDF15 (growth differentiation factor 15)
- GLRX (glutaredoxin)
- GZMA (granzyme A)
- HDAC9 (histone deacetylase 9)
- HERC5 (HECT and RLD domain containing E3 ubiquitin protein ligase 5)
- HPGD (15-hydroxyprostaglandin dehydrogenase)
- IDO1 (indoleamine 2,3-dioxygenase 1)
- IFIT1 (interferon induced protein with tetratricopeptide repeats 1)
- IGKC (immunoglobulin kappa constant)
- IGKV4-1 (immunoglobulin kappa variable 4-1)
- ITM2C (integral membrane protein 2C)
- KIF5C (kinesin family member 5C)
- KLF4 (KLF transcription factor 4)
- KRT19 (keratin 19)
- LAMA3 (laminin subunit alpha 3)
- LAMP3 (lysosome associated membrane protein 3)
- LEF1 (lymphoid enhancer binding factor 1)
- MAFF (MAF bZIP transcription factor F)
- MCM4 (minichromosome maintenance complex component 4)
- MICB (MHC class I polypeptide-related sequence B)
- MLLT11 (MLLT11 transcription factor 7 cofactor)
- MTCL1 (microtubule crosslinking factor 1)
- MTSS1 (MTSS I-BAR domain containing 1)
- NEB (nebulin)
- NEFL (neurofilament light chain)
- PERP (p53 apoptosis effector related to PMP22)
- PIK3R3 (phosphoinositide-3-kinase regulatory subunit 3)
- RASGRP1 (RAS guanyl releasing protein 1)
- RCAN1 (regulator of calcineurin 1)
- RFC2 (replication factor C subunit 2)
- RHOB (ras homolog family member B)
- SEL1L3 (SEL1L family member 3)
- SERPINB9 (serpin family B member 9)
- SFN (stratifin)
- SGK1 (serum/glucocorticoid regulated kinase 1)
- SLC25A4 (solute carrier family 25 member 4)
- SLC27A2 (solute carrier family 27 member 2)
- SNAP25 (synaptosome associated protein 25)
- SOD2 (superoxide dismutase 2)
- TATDN2 (TatD DNase domain containing 2)
- TGFA (transforming growth factor alpha)
- TNFSF10 (TNF superfamily member 10)
- TRAPPC3 (trafficking protein particle complex subunit 3)
- TRIB2 (tribbles pseudokinase 2)
- TSPAN7 (tetraspanin 7)
- VNN1 (vanin 1)
- XIST (X inactive specific transcript)
- ZWINT (ZW10 interacting kinetochore protein)

Decreased expression (88):
- ACSL1 (acyl-CoA synthetase long chain family member 1)
- ACTG2 (actin gamma 2, smooth muscle)
- ADK (adenosine kinase)
- AKAP13 (A-kinase anchoring protein 13)
- ANK2 (ankyrin 2)
- ANXA3 (annexin A3)
- ASNS (asparagine synthetase (glutamine-hydrolyzing))
- AUTS2 (activator of transcription and developmental regulator AUTS2)
- BCAT1 (branched chain amino acid transaminase 1)
- CD163 (CD163 molecule)
- CD44 (CD44 molecule (IN blood group))
- CENPA (centromere protein A)
- CHI3L1 (chitinase 3 like 1)
- CHI3L2 (chitinase 3 like 2)
- CHRDL1 (chordin like 1)
- CKAP4 (cytoskeleton associated protein 4)
- CREB3L2 (cAMP responsive element binding protein 3 like 2)
- CTNND1 (catenin delta 1)
- CYP1A1 (cytochrome P450 family 1 subfamily A member 1)
- CYP1B1 (cytochrome P450 family 1 subfamily B member 1)
- DDIT4 (DNA damage inducible transcript 4)
- DDX3Y (DEAD-box helicase 3 Y-linked)
- DLK1 (delta like non-canonical Notch ligand 1)
- EFEMP1 (EGF-like fibulin extracellular matrix protein 1)
- EIF1AY (eukaryotic translation initiation factor 1A Y-linked)
- ENPP2 (ectonucleotide pyrophosphatase/phosphodiesterase 2)
- EPHA3 (EPH receptor A3)
- FAM171A1 (family with sequence similarity 171 member A1)
- FXYD5 (FXYD domain containing ion transport regulator 5)
- GABRP (gamma-aminobutyric acid type A receptor subunit pi)
- GAS1 (growth arrest specific 1)
- GLS (glutaminase)
- GSTO1 (glutathione S-transferase omega 1)
- HERPUD1 (homocysteine inducible ER protein with ubiquitin like domain 1)
- HMOX1 (heme oxygenase 1)
- HOXA5 (homeobox A5)
- HSPA6 (heat shock protein family A (Hsp70) member 6)
- IRS1 (insulin receptor substrate 1)
- JAM3 (junctional adhesion molecule 3)
- KDM5D (lysine demethylase 5D)
- KIF20A (kinesin family member 20A)
- LAPTM5 (lysosomal protein transmembrane 5)
- LIMCH1 (LIM and calponin homology domains 1)
- LMO4 (LIM domain only 4)
- MAFB (MAF bZIP transcription factor B)
- MEIS2 (Meis homeobox 2)
- NFIB (nuclear factor I B)
- NR2F2 (nuclear receptor subfamily 2 group F member 2)
- NRP1 (neuropilin 1)
- PAN2 (poly(A) specific ribonuclease subunit PAN2)
- PCDH9 (protocadherin 9)
- PEG3 (paternally expressed 3)
- PLK1 (polo like kinase 1)
- PLPP3 (phospholipid phosphatase 3)
- PLS3 (plastin 3)
- PODXL (podocalyxin like)
- PSRC1 (proline and serine rich coiled-coil 1)
- PTN (pleiotrophin)
- PTPRK (protein tyrosine phosphatase receptor type K)
- PTPRZ1 (protein tyrosine phosphatase receptor type Z1)
- PXDN (peroxidasin)
- RIOX2 (ribosomal oxygenase 2)
- RPS11 (ribosomal protein S11)
- RPS4Y1 (ribosomal protein S4 Y-linked 1)
- RPS6KA2 (ribosomal protein S6 kinase A2)
- RUFY3 (RUN and FYVE domain containing 3)
- SCGB1A1 (secretoglobin family 1A member 1)
- SDC2 (syndecan 2)
- SEC63 (SEC63 protein translocation regulator)
- SLC2A5 (solute carrier family 2 member 5)
- SLC7A7 (solute carrier family 7 member 7)
- SLIT2 (slit guidance ligand 2)
- SOBP (sine oculis binding protein homolog)
- SPP1 (secreted phosphoprotein 1)
- SQLE (squalene epoxidase)
- SRD5A1 (steroid 5 alpha-reductase 1)
- TCF4 (transcription factor 4)
- TCF7L2 (transcription factor 7 like 2)
- TCN1 (transcobalamin 1)
- TENT4A (terminal nucleotidyltransferase 4A)
- TFF1 (trefoil factor 1)
- TGFB3 (transforming growth factor beta 3)
- TIMP3 (TIMP metallopeptidase inhibitor 3)
- TMEM45A (transmembrane protein 45A)
- TNC (tenascin C)
- WASHC4 (WASH complex subunit 4)
- WWTR1 (WW domain containing transcription regulator 1)
- ZIC1 (Zic family zinc finger 1)
